Set: Tenovin-6
Species: Homo sapiens
Database: Enrichr library LINCS L1000 Chem Pert Consensus Sigs
Set type: genes differentially expressed after treatment with a drug or compound
Resource: https://maayanlab.cloud/sigcom-lincs/#/Download

Up-regulated or higher (249):
AACS, ABCC3, ABHD6, ACACA, ACAT2, ACKR3, ACLY, ACSL3, AHNAK, AHNAK2, ALDH1A1, ALDH1A3, ALDOC, ANKRD10, AREG, ATP2B1, ATXN1, BCL2A1, BHLHE40, BHLHE41, BNIP3L, CARD10, CAVIN3, CCL20, CD44,
CD46, CD83, CD9, CDCP1, CDKN1A, CEACAM6, CES1, CHN2, CIB1, COL15A1, COL7A1, CSF2RB, CST3, CSTB, CTSK, CTTN, CUTA, CXADR, CYFIP1, CYP51A1, DBI, DHCR24, DHCR7, DPYSL2, DSG2,
DUSP3, DUSP4, DUSP6, DUSP7, EBP, EEF1A2, EGFR, EGR1, ELOVL5, ELOVL6, EMP1, EMP3, ENO2, EPHA2, EPS8, ERG28, EZR, F2RL1, FABP3, FADS1, FADS2, FAM50A, FASN, FBXW12, FCGRT,
FDFT1, FDPS, FGFBP1, FHL2, FN1, FOSL1, FOXJ3, FOXO3, FXYD5, G0S2, GEM, GM2A, GNPDA1, GPNMB, GRB7, GRN, GSDME, GULP1, HDAC9, HMGCR, HMGCS1, HS3ST2, HSD17B7, IDI1, IER3,
IGF2BP3, IL1B, IL32, INAVA, INHBA, INSIG1, INSIG2, IRS1, IRS2, ITGA6, JADE2, JAKMIP2, JUND, KDM3A, KLF6, KLF7, KRT19, KRT20, KRT6A, LAMA3, LAMB3, LAMC1, LAMC2, LDLR, LIPA,
LIPG, LMO2, LPIN1, LPP, LRP4, LSS, MACF1, MAF, MAGEA3, MAGEA6, MAP4K4, MARCKS, MARCKSL1, MCTP1, ME1, MET, MFHAS1, MGLL, MKNK2, MMP1, MMP7, MNT, MSMO1, MSRA, MVD,
MYH11, NBPF10, NFKBIA, NOTCH2NLA, NPC1, NPIPB3, NRN1, NRP1, NSDHL, NT5E, NTS, OSBPL10, PANK3, PCYT2, PEG10, PHF1, PHLDA1, PHLDA2, PLCB1, PLEKHA5, PLN, PLXNA1, PMEPA1, PNPLA3, PPFIA1,
PSMB8, PTHLH, PTPN12, QPCT, QPRT, RALGDS, RBMS1, RDH11, RELB, RNMT, RRAGC, RRAGD, S100A10, S100A11, SAMD4A, SC5D, SCD, SCML1, SDC1, SEMA3C, SERPINA1, SFTPA2, SFXN3, SGCE, SKAP2,
SLC20A1, SLC25A1, SLC2A6, SLC43A3, SLC6A8, SMAD3, SMPDL3A, SOX4, SOX9, SPRR1B, SQLE, SQSTM1, SREBF1, SREBF2, STC1, STXBP1, SVIL, TACSTD2, TAPBP, TFPI, TGFB1I1, THBS2, TIMP1, TKT, TLE1,
TM4SF1, TMEM97, TNFAIP3, TPSAB1, TPSB2, TRAF5, TRIB1, TRIB2, TSC22D1, TSC22D2, TSC22D3, TUBB2A, VAT1, VCL, VEGFA, WDR13, WDTC1, YBX3, ZBTB18, ZC3H12A, ZFP36L1, ZNF160, ZNF217, ZNF395

Down-regulated or lower (244):
ABCA8, ABCD3, ADD3, ALDH2, ALDH3A1, ALDH7A1, ALG6, AQP3, ARHGAP19, ARMCX2, ASNS, ASPM, ASRGL1, ATF5, AURKA, AURKB, BAG3, BEX4, BIRC5, BTG3, BUB1, BUB1B, C4BPA, CA2, CALR,
CASP7, CBR3, CBS, CBX4, CCNA2, CCNB2, CCT2, CD2, CDC20, CDC25B, CDK1, CDKN2C, CDKN3, CENPA, CENPE, CENPF, CENPU, CEP55, CFH, CGRRF1, CHAC1, CHMP4A, CIRBP, CKS1B, CKS2,
CNPY3, COL4A5, COL4A6, COPS4, CP, CPS1, CRELD2, CRYAB, CSTA, CTH, CXCL12, CYTIP, DCTN3, DCXR, DEPDC1, DHRS2, DLGAP5, DNAJC9, DNTT, EAPP, ECHS1, EDRF1, EFEMP1, ELANE, ELF5,
EPB41L3, ESPL1, FABP5, FANCI, FASTKD5, FBLN5, FKBP11, FMO2, FOLR1, FOXM1, GAB2, GABRP, GBP1, GGH, GJA1, GMFG, GPX3, GTSE1, HACD3, HADH, HLTF, HMGB2, HMGCS2, HMMR, HOXB7,
HSDL2, HSP90B1, HSPA1A, HSPA5, HSPA8, HSPH1, HYOU1, ID1, ID3, IDO1, IFI44, ITGB3BP, JCHAIN, KCNE4, KIF11, KIF14, KIF15, KIF20A, KIF4A, KPNA2, LAMP3, LEF1, LEPR, LGALS3BP, LIAS,
LMAN2, LMNB2, LRPAP1, LSM1, LSM6, LTF, MAD2L1, MAL, MCM5, MELK, MGST2, MKI67, MLLT11, MRPL12, MTHFD2, MYBL2, MYO5C, NAT1, NCAPD2, NCAPG2, NDC80, NID2, NUCB2, NUP50, ORC5,
P3H2, P4HB, PCK2, PCLAF, PCNA, PDGFRA, PDIA4, PGAM1, PHGDH, PIGF, PIMREG, PITX1, PLK1, PLOD1, PMM2, POP4, PPP1R3C, PPP2R1B, PRC1, PRDX4, PRIM1, PRKACB, PRKAR2B, PRPF4, PRPSAP1,
PSAT1, PSRC1, PTTG1, PYCR1, RAB25, RACGAP1, RANBP1, RAP1GDS1, RCAN1, RHOBTB3, RIDA, RPA2, RPA3, RRM2, RTCA, RXYLT1, S100P, SCGB1D2, SCGB2A1, SDC2, SDF2L1, SERPINA3, SERPINH1, SERPINI1, SFRP1,
SH3YL1, SKP2, SLC1A4, SLC26A2, SLC33A1, SLC35B1, SLPI, SMC2, SMC4, SNRNP25, SORT1, SPDL1, SRGN, STAT4, STC2, STMN1, TACC3, TAGLN, TARP, TCL1A, TDO2, TEK, TIMELESS, TK1, TMPO,
TMSB15A, TOP2A, TPD52L1, TPX2, TRAPPC4, TRIP13, TRMT5, TROAP, TSPAN13, TTK, TXNDC15, TYMS, UBE2C, VTCN1, WFS1, XBP1, YKT6, ZDHHC6, ZWINT
